CPC008 VCAP 6H-ncgc00182378-01-10.0
Homo sapiens, Enrichr library LINCS L1000 Chem Pert

Set type: genes differentially expressed after treatment with a drug or compound
Resource: https://clue.io/

Up-regulated or higher (102):
ABCA1, ADGRB1, ADH5, AKAP8L, AKAP9, ALDH6A1, ALDOB, AMT, AMZ2, ANKRD12, AP5Z1, APOE, ATG4B, ATP5MJ, AURKA, BAHD1, BSPRY, BTN3A3, C11ORF48, CANT1, CASKIN2, CCNF, CCR3, CD80, CD81,
CDHR1, CEACAM7, CENPC, CEP97, CHAF1B, CLN3, CNGB3, CNTN1, COL11A2, CRISP3, CRY2, CYLD, DCLK1, DICER1, DNAJC4, DVL1, EDA, EML3, EP300, ERC2, ERGIC3, ERLIN1, FABP5, FNBP1, FOXC2,
GAS2, GLRA3, H3C11, HFE, HSP90B1, HSPH1, IGHM, INVS, KCND3, KLHL21, LOXL1, LYRM1, MELK, METTL4, MPC2, MYLK, NOC2L, NREP, PHGDH, PLEKHH3, PLXNA1, POLD4, POLG2, PRDX6, PRX,
PTK2B, PTMA, REG1CP, RFPL2, RITA1, RPAP1, RPIA, RPL18, SIKE1, SLC35F6, SMC1A, SMG7-AS1, SOD2, SPINK2, SPPL2B, SRC, STIMATE, SYNGR3, TADA3, TFDP1, TIMELESS, TMEM258, TMEM97, UBE3B, VPS26C,
ZNF329, ZNF586

Down-regulated or lower (56):
ACAA2, PPP2R5D, DBP, SPAG7, LOX, NRCAM, KLK13, SMNDC1, CHML, CPA2, CD24, ZNF83, TOR1AIP1, L1CAM, OR7A5, LPGAT1, COX7C, KCND3, IL6ST, BAIAP3, ZNF821, ALDH7A1, ZNF10, CDC14B, BRD3OS,
GMFB, PSG3, CLIC4, ATP2B1, COPB2, COPZ1, CDK18, DYRK1B, NUS1P3, BTBD7, PREPL, GPR137, ATXN10, ARMH3, BCL7A, CBX8, ATP6V0E1, CCNC, RAMP2, AGPAT1, IREB2, MAPKAPK2, H4C4, KIAA0509, NRIP3,
ARFGEF1, GABBR1, CHN2, ZKSCAN5, CDC14A, RECK
